# CPC014 HT29 6H-s1170-10.0

Organism: Homo sapiens
Source: Enrichr library LINCS L1000 Chem Pert
Set type: genes differentially expressed after treatment with a drug or compound
Resource: https://clue.io/

Up-regulated or higher (12):
- NRG1 (neuregulin 1)
- ARHGAP25 (Rho GTPase activating protein 25)
- DSG2 (desmoglein 2)
- RAB11B (RAB11B, member RAS oncogene family)
- CLEC4A (C-type lectin domain family 4 member A)
- LHCGR (luteinizing hormone/choriogonadotropin receptor)
- NOTCH1 (notch receptor 1)
- CLCNKB (chloride voltage-gated channel Kb)
- MELK (maternal embryonic leucine zipper kinase)
- EBP (EBP cholestenol delta-isomerase)
- ERLIN1 (ER lipid raft associated 1)
- MFF (mitochondrial fission factor)

Down-regulated or lower (8):
- ABCD3 (ATP binding cassette subfamily D member 3)
- CDC42BPA (CDC42 binding protein kinase alpha)
- CHD8 (chromodomain helicase DNA binding protein 8)
- DNAH9 (dynein axonemal heavy chain 9)
- DNTTIP2 (deoxynucleotidyltransferase terminal interacting protein 2)
- H4C4 (H4 clustered histone 4)
- SNHG20 (small nucleolar RNA host gene 20)
- TCERG1 (transcription elongation regulator 1)
